# CPD002 PC3 6H-daunorubicin hydrochloride-10.0

Organism: Homo sapiens
Source: Enrichr library LINCS L1000 Chem Pert
Set type: genes differentially expressed after treatment with a drug or compound
Resource: https://clue.io/

Up-regulated or higher (35):
- ADCY9 (adenylate cyclase 9)
- ADRA1A (adrenoceptor alpha 1A)
- ANK2 (ankyrin 2)
- BNIP3 (BCL2 interacting protein 3)
- CALCRL (calcitonin receptor like receptor)
- CASQ2 (calsequestrin 2)
- CCNA2 (cyclin A2)
- CDKL3 (cyclin dependent kinase like 3)
- COL4A3 (collagen type IV alpha 3 chain)
- COX7C (cytochrome c oxidase subunit 7C)
- CPA2 (carboxypeptidase A2)
- CTRB2 (chymotrypsinogen B2)
- DRD1 (dopamine receptor D1)
- FUBP1 (far upstream element binding protein 1)
- GMNN (geminin DNA replication inhibitor)
- HOOK2 (hook microtubule tethering protein 2)
- IL16 (interleukin 16)
- IL6ST (interleukin 6 cytokine family signal transducer)
- KAT8 (lysine acetyltransferase 8)
- KATNA1 (katanin catalytic subunit A1)
- KDM4A (lysine demethylase 4A)
- LAMC3 (laminin subunit gamma 3)
- LAPTM5 (lysosomal protein transmembrane 5)
- NISCH (nischarin)
- NR0B1 (nuclear receptor subfamily 0 group B member 1)
- NR0B2 (nuclear receptor subfamily 0 group B member 2)
- NR4A3 (nuclear receptor subfamily 4 group A member 3)
- NRIP3 (nuclear receptor interacting protein 3)
- PPID (peptidylprolyl isomerase D)
- PTPN13 (protein tyrosine phosphatase non-receptor type 13)
- RGS9 (regulator of G protein signaling 9)
- TCTA (T cell leukemia translocation altered)
- TGM2 (transglutaminase 2)
- TM9SF2 (transmembrane 9 superfamily member 2)
- ZNF10 (zinc finger protein 10)

Down-regulated or lower (38):
- IGF2R (insulin like growth factor 2 receptor)
- KLHL21 (kelch like family member 21)
- CYLD (CYLD lysine 63 deubiquitinase)
- NTRK2 (neurotrophic receptor tyrosine kinase 2)
- CA4 (carbonic anhydrase 4)
- DDX19A (DEAD-box helicase 19A)
- CSH1 (chorionic somatomammotropin hormone 1)
- CD6 (CD6 molecule)
- LMCD1 (LIM and cysteine rich domains 1)
- ARHGAP25 (Rho GTPase activating protein 25)
- LYRM1 (LYR motif containing 1)
- EED (embryonic ectoderm development)
- AMDHD2 (amidohydrolase domain containing 2)
- ANXA11 (annexin A11)
- NALF2 (NALCN channel auxiliary factor 2)
- CERS4 (ceramide synthase 4)
- YJU2 (YJU2 splicing factor homolog)
- ARID3B (AT-rich interaction domain 3B)
- ATXN10 (ataxin 10)
- DOC2B (double C2 domain beta)
- ADAMTS7 (ADAM metallopeptidase with thrombospondin type 1 motif 7)
- GOLPH3L (golgi phosphoprotein 3 like)
- MVB12B (multivesicular body subunit 12B)
- BID (BH3 interacting domain death agonist)
- HAT1 (histone acetyltransferase 1)
- PAK4 (p21 (RAC1) activated kinase 4)
- NNT (nicotinamide nucleotide transhydrogenase)
- CPNE3 (copine 3)
- HROB (homologous recombination factor with OB-fold)
- FXYD5 (FXYD domain containing ion transport regulator 5)
- SMNDC1 (survival motor neuron domain containing 1)
- OXA1L (OXA1L mitochondrial inner membrane insertase)
- JPT2 (Jupiter microtubule associated homolog 2)
- COPZ2 (coat protein complex I subunit zeta 2)
- CD84 (CD84 molecule)
- ICAM1 (intercellular adhesion molecule 1)
- ARID5B (AT-rich interaction domain 5B)
- BTC (betacellulin)
